# LJP005 BT20 24H-GSK-1059615-10

Organism: Homo sapiens
Source: Enrichr library LINCS L1000 Chem Pert
Set type: genes differentially expressed after treatment with a drug or compound
Resource: https://clue.io/

Up-regulated or higher (62):
EVI2A, CADM1, SLC35E2B, SEMA4C, TWIST1, TXNIP, GPNMB, HBP1, H2BC12, COL3A1, PLEKHA5, SOX4, SELENOP, MT1G, ZNF217, ENPP2, PIK3IP1, CHN1, CLEC2B, MOK, HSD17B11, AZGP1, MT1X, H2AC6, MT1H,
MXI1, GSDMB, MAN1A1, TSC22D3, H2BC5, TRIB2, C6orf62, ADAM28, NIBAN1, TMT1A, GAS6, IL1R1, MAN2A1, CDK19, SLC1A3, MT1F, RAMP1, CALHM2, ATP11B, RSRP1, ESR1, GAB2, BCL6, IFI16, IRS2,
LBH, TRD, CST7, APOE, FKBP11, FAXDC2, MT1E, H1-2, POSTN, DEPP1, SST, TGIF1

Down-regulated or lower (76):
- MMP12 (matrix metallopeptidase 12)
- MALL (mal, T cell differentiation protein like)
- NRN1 (neuritin 1)
- KAZN (kazrin, periplakin interacting protein)
- KRT7 (keratin 7)
- ANXA3 (annexin A3)
- GPRC5A (G protein-coupled receptor class C group 5 member A)
- PLAGL1 (PLAG1 like zinc finger 1)
- SPINT2 (serine peptidase inhibitor, Kunitz type 2)
- TACSTD2 (tumor associated calcium signal transducer 2)
- S100P (S100 calcium binding protein P)
- ARPP19 (cAMP regulated phosphoprotein 19)
- SELL (selectin L)
- CDC42 (cell division cycle 42)
- BNIP3 (BCL2 interacting protein 3)
- PHLDA1 (pleckstrin homology like domain family A member 1)
- AP2B1 (adaptor related protein complex 2 subunit beta 1)
- PSMG1 (proteasome assembly chaperone 1)
- LRRC59 (leucine rich repeat containing 59)
- ODC1 (ornithine decarboxylase 1)
- GALE (UDP-galactose-4-epimerase)
- HSPD1 (heat shock protein family D (Hsp60) member 1)
- HSP90AB1 (heat shock protein 90 alpha family class B member 1)
- LSM5 (LSM5 homolog, U6 small nuclear RNA and mRNA degradation associated)
- S100A10 (S100 calcium binding protein A10)
- CBX1 (chromobox 1)
- NME1 (NME/NM23 nucleoside diphosphate kinase 1)
- ATF5 (activating transcription factor 5)
- PGAM1 (phosphoglycerate mutase 1)
- COTL1 (coactosin like F-actin binding protein 1)
- SERPINE2 (serpin family E member 2)
- TOX3 (TOX high mobility group box family member 3)
- RALB (RAS like proto-oncogene B)
- CAPN6 (calpain 6)
- PLCB4 (phospholipase C beta 4)
- TMEM255A (transmembrane protein 255A)
- SLC25A46 (solute carrier family 25 member 46)
- CLIC3 (CLIC family member 3)
- PRMT1 (protein arginine methyltransferase 1)
- NQO1 (NAD(P)H quinone dehydrogenase 1)
- PLAC8 (placenta associated 8)
- CAST (calpastatin)
- ATP1B1 (ATPase Na+/K+ transporting subunit beta 1)
- KRT18 (keratin 18)
- TPM1 (tropomyosin 1)
- AK2 (adenylate kinase 2)
- CD24 (CD24 molecule)
- ELF5 (E74 like ETS transcription factor 5)
- KRT19 (keratin 19)
- HSPE1 (heat shock protein family E (Hsp10) member 1)
- OLFM4 (olfactomedin 4)
- FLRT3 (fibronectin leucine rich transmembrane protein 3)
- PHB1 (prohibitin 1)
- SKIC8 (SKI8 subunit of superkiller complex)
- MAPK13 (mitogen-activated protein kinase 13)
- ETS2 (ETS proto-oncogene 2, transcription factor)
- ENO1 (enolase 1)
- PBX3 (PBX homeobox 3)
- MRPL12 (mitochondrial ribosomal protein L12)
- MUC5B (mucin 5B, oligomeric mucus/gel-forming)
- TIMM17A (translocase of inner mitochondrial membrane 17A)
- CACYBP (calcyclin binding protein)
- PNP (purine nucleoside phosphorylase)
- LPGAT1 (lysophosphatidylglycerol acyltransferase 1)
- MGLL (monoglyceride lipase)
- MAGED1 (MAGE family member D1)
- LAPTM4B (lysosomal protein transmembrane 4 beta)
- COL9A3 (collagen type IX alpha 3 chain)
- ME1 (malic enzyme 1)
- SNRPE (small nuclear ribonucleoprotein polypeptide E)
- PKM (pyruvate kinase M1/2)
- ADGRG6 (adhesion G protein-coupled receptor G6)
- PFKP (phosphofructokinase, platelet)
- LIMCH1 (LIM and calponin homology domains 1)
- PYCR1 (pyrroline-5-carboxylate reductase 1)
- GPI (glucose-6-phosphate isomerase)
